# MECOM

Organism: Homo sapiens
Source: Harmonizome dataset CM4AI KOLF21J CRISPRi Gene Perturbation Atlas
Set type: gene perturbation
Association: gene-gene perturbation associations by differential expression of gene A following perturbation of gene B
Measurement: gene expression by RNA-seq

MDS1 and EVI1 complex locus. The protein encoded by this gene is a transcriptional regulator and oncoprotein that may be involved in hematopoiesis, apoptosis, development, and cell differentiation and proliferation. The encoded protein can interact with CTBP1, SMAD3, CREBBP, KAT2B, MAPK8, and MAPK9. This gene can undergo translocation with the AML1 gene, resulting in overexpression of this gene and the onset of leukemia. Several transcript variants encoding a few different isoforms have been found for this gene. [provided by RefSeq, Mar 2011] (NCBI Entrez Gene Database, 2122)

Increased expression (220):
RS1, PDYN, SSTR1, OR2B6, OSGIN1, KRT20, KRT23, CASP4, ECEL1, CXorf65, KCNJ1, MUC1, SLC16A11, IGFL3, P2RY6, HNF4A, PLVAP, ENPP7, ABCC9, LURAP1L, ATP6V1A, ADGRE5, SCN2B, LRRTM2, PAX4,
CSMD3, ACVRL1, SPINK14, HBM, OXT, MMP20, CDK19, ATOH8, PRDM12, HMX1, CSNK2A3, LCN15, OR2AJ1, TRPV6, SULT1A4, ASB12, RSPO2, GABRA6, SNX4, GPR22, SPINT3, SLC23A3, TRIM74, GCKR, RNF39,
KLHL30, COXFA4L3, CFAP65, SQOR, SEPTIN14, DDC, KCNQ2, TCERG1L, FRG2C, TBC1D3L, SLC2A7, C1QTNF9B, ZNRD2, DIPK2B, PPDPFL, SPATA31G1, CIMAP2, EPCIP, PNMA6F, CPNE8-AS1, ANKRD42-DT, H3C13, RHEX, AKAIN1, CFAP107,
RPS27A, PRDM7, CCR3, SPDYC, MIP, IAPP, ZIC5, ULBP1, NR1I2, DAO, MAGEB3, CCDC13, S100G, PGLYRP2, LRRC3C, SDR16C5, FBXO21, HNF1B, SMCP, ACE2, GDF9, GPR83, PNPLA1, SAMD11, ALG10B,
PCDHB10, GAD1, TCF21, TIGD3, TMEM202, CPA5, TNFRSF25, TRIM50, GABRR2, DRD2, DSC1, KLK11, CDHR5, CLRN2, KLHL1, MAGEA11, LRCOL1, GNA15, CLIC3, TCEA2, LCT, ZBP1, EFCAB9, EHF, EGR2,
LRRC19, SAMD5, RBBP8NL, LY6G6D, FAM204A, TYR, CNGB1, ADRA2A, SLC17A3, GOLGA8N, FOXS1, NXF2B, LHX2, CTSF, HLA-DQA2, PTPN20, PRR35, ZC3H12D, SIGLEC16, DLX5, NR5A1, PENK, TAGAP, TIMM44, DMTN,
NLRP8, IL10RA, DMRTC1, IRX1, GRAP2, ALLC, PITX2, CD86, MMRN1, HTR4, NYX, CEACAM20, DNAH1, TMEM215, NSFL1C, TGM3, NEUROD2, TMPRSS13, MICU2, CHAT, NR2F1, PRSS21, OR6J1, PTGDR, KRTAP5-2,
TBC1D28, SUN5, EPX, CARNS1, ALOX15B, CMPK2, CLCF1, AQP1, ZNF730, PRSS22, POTEJ, TFG, MRPS16, ODC1, PCSK7, SLC18A2, RNF19A, PPIL1, IKBKG, YKT6, TMEM67, HECTD3, ALK, MTNR1A, SERTM1,
S1PR1, SPOCK3, ANKRD17, DUSP16, NFRKB, EVL, SPPL2B, SLC4A11, AQP5, PALM, SMDT1, GMIP, PPM1G, DIP2A, ARL2BP, VKORC1, XRCC6, SEMA6D, GOLGB1, GNE

Decreased expression (116):
TRIM71, HCRTR2, CIITA, TUBB1, TNNI1, CELF1, IKBKB, PROKR1, KDM3A, ZNF98, SLC39A4, PRSS35, XPO7, PCBD2, ZNF563, EMCN, NWD1, CFAP54, CLCN1, CCDC39, ATP8B4, PLCXD3, PTPRQ, AMBP, PLCZ1,
MLN, GPR34, UNC93A, SGF29, MISP3, TENT2, HJV, INSYN2B, NGEF, POU2F1, ZSWIM6, HMCN2, PPIL4, GDF11, SPDYE16, ACP7, GCFC2, ASIC4, LTF, SPDYE21, IZUMO3, ABHD1, CD177, IFT43, PAG1,
PPID, ABCB1, UTS2B, NBPF9, MEMO1, CYS1, GAL3ST2, CTCFL, DGCR6, TMEM61, TMIGD2, ABCA12, GGN, CHST5, MEIS2, IGSF10, AHSP, SDSL, SYNRG, NIPAL3, KCNJ10, LGALS14, DAPL1, GCK, ST6GAL2,
TRPC1, NDC1, SPOPL, SSH2, NFIA, CCDC30, NOP58, C1orf122, HSD17B3, EPHA5, ACSBG2, TTC23, SLC44A5, POR, LCLAT1, MLH1, WDR53, FBXO11, H2AC11, TMEM263, GNAQ, NUTF2, GOLGA2, DPY30, UBE2D3,
MACO1, MTCP1, COMMD3, DVL1, DAZL, ATXN7L1, SELENOI, CAMK2N1, ME2, APLF, KIF1B, TFDP1, H4C6, RRP1, DTWD2, RPN2
